Gene list: IVD
Species: Homo sapiens
Database: Harmonizome dataset LINCS L1000 CMAP CRISPR Knockout Consensus Signatures
Description: isovaleryl-CoA dehydrogenase. Isovaleryl-CoA dehydrogenase (IVD) is a mitochondrial matrix enzyme that catalyzes the third step in leucine catabolism. The genetic deficiency of IVD results in an accumulation of isovaleric acid, which is toxic to the central nervous system and leads to isovaleric acidemia. Alternatively spliced transcript variants encoding different isoforms have been found for this gene. [provided by RefSeq, Apr 2009] (NCBI Entrez Gene Database, 3712)
Link: https://ncbi.nlm.nih.gov/gene/3712
Set type: gene perturbation
Association: gene-gene associations by differential expression of gene A following perturbation of gene B
Measurement: gene expression by L1000 assay

Increased expression (248):
IGFBP2, TSPAN8, CRIP1, EIF1AY, EMX2, KDM5D, SLC25A46, CA2, EFNB2, H1-2, PRKAR2B, NRN1, ASS1, HPGD, TMSB15A, BIRC3, CXCL13, ENPP2, NUSAP1, THY1, PRUNE2, LTF, GALNT12, SELENOW, C1orf115,
MLF1, MCUR1, LYPLA1, TMEM14B, GGH, CDH1, DDX3Y, MDK, CTSH, ENC1, BIRC2, TPSAB1, STEAP1, SLC39A8, ATP2B1, HSD11B2, AOC1, CYB5A, NPTX2, CKS2, CRYM, LGALS2, NDP, PDP1, DMBT1,
RPS4Y1, SST, SLC31A1, CDKN2C, VEGFA, RPA3, ARL6IP1, ACOT7, TOX, FSCN1, RNF167, EXPH5, SATB2, CCNB1, TSPAN12, POLE3, PENK, ACTA1, CLDN10, RAB33A, SLC4A4, ARMCX6, DHRS7, CCL20, PITX3,
FXYD3, SLC26A3, MAGEB2, CCNB1IP1, GUCY1B1, TUBB2A, MAGEA3, POLR2I, AUTS2, TMEM38B, ATOX1, TMEM176A, NOTCH3, NMU, CCK, RAP2A, GOT1, RFK, LY75, C1orf54, DACH1, COL6A3, TNNC2, WFDC2, S100A2,
NPY, ACTC1, NDUFB7, TMC5, H2AX, FBXO21, CR2, INTS6, TPPP3, PLPP3, DBF4, FOLH1B, FABP6, GPR37, PPP2R3C, SRD5A1, DEGS1, CCL19, DEFB1, NANS, VDAC1, RAB38, MPC2, ARL4A, AP2S1,
CTNNAL1, PTGDS, PCLO, SMCO4, ZNF302, EGLN3, MACIR, DUSP6, MLPH, SERPINI1, NSL1, HMGB3, RPS6KA5, EHF, SURF1, MMP9, CDKN3, RMI1, IPCEF1, EIF4A3, GARS1, FOXG1, VASH2, SLC3A1, DNASE1L3,
PLVAP, ID3, GATM, MYCL, APOBEC3G, ADH1C, PLGRKT, CPM, TFF3, MYOT, PARL, LSM4, AP1AR, ATP5ME, GPR183, MYBL1, BUD23, EVA1B, FAM3C, TDP2, ZIC1, NDUFB8, TEX30, SH3BGR, PBLD,
GREM2, COX7B, COX7A1, HAT1, EIF5, NDRG2, SPATS2L, COA1, AMPH, DDX10, CNOT4, CLDN4, GLO1, HMGN2, TYRP1, MYL6B, PTGES, CCL22, CCNB2, RASGRP1, RGS3, RNASE1, MSRA, BIRC5, PHTF2,
TOGARAM1, ITM2A, SIVA1, GADD45G, PPIE, MYH3, PRPF4, HMGCS2, MAGEA12, DRC9, NEDD8, GPX1, LCK, KMO, ZDHHC4, SEPTIN11, PITPNC1, H2AC14, COL3A1, AKR7A2, REG1A, ATXN1, POLR2G, CLCA1, CHKB,
ETHE1, SCGB1D2, CD40, NDUFA5, ZG16, DCXR, TSPAN15, CST7, CCDC85B, PRPS2, CLDN8, PRKCB, FGFR2, RNF5, PSMA6, UBR7, JAM3, H2BC9, HSDL2, NHS, CASP7, ERI2, UBE2V2

Decreased expression (250):
SMC1A, MFAP5, XIC, ABLIM1, FABP4, SYNM, TRPS1, CSGALNACT1, LAMB1, MATN2, POLR2D, ZFP36L2, C3, TRIM22, FHL1, TIMM9, TGFBR2, XPO7, PXDN, AQP1, COL4A5, FGB, SMAD3, GOLGA8A, GPX3,
OSBPL10, MX1, CD74, SFRP4, FZD6, XAF1, LMO3, ZMIZ1, SFRP1, MGLL, THBS2, IFI44L, AKR1C2, BTG2, IFIT3, CREB3L2, CASP10, GBP2, AKR1C1, OAS3, ANXA3, IFIT1, DDX21, ISG20, OAS2,
TM4SF4, ITGA6, RSAD2, SIK1, CXCL11, ADGRG6, IGSF1, PLIN1, EIF5B, BICC1, TXNDC9, F3, ALDH1A1, NBPF10, ZNF512B, PFKFB3, HERC6, SORL1, KANK1, CD163, LPIN1, CCN2, SAMD4A, DNAJC6, SORBS1,
APOH, STON1, EPS8L2, EFEMP1, SPOCK1, PYGL, MBOAT7, COL4A6, CANX, UPK1B, TRIM29, TGFBR3, PCDH9, OPTN, FGA, LGALS3BP, OAS1, CNTN1, TENT5A, JAK1, TIMP4, A2M, FGFBP1, FILIP1L, AKR1B10,
USP6NL, EEF1A2, IGFBP6, KRT23, MPDZ, KRT15, MAP7, PDE8B, TNFRSF10B, SELENOP, DUSP4, KRT7, TIMP3, PRELP, FXYD5, E2F2, PNMA8A, KRT81, NEAT1, MTMR11, LAMB3, TLR4, ZNF185, SLC25A37, STAT6,
ID4, ST6GAL1, ASCL1, VSIG4, S100A8, SASH1, TGM2, VPS35, ELK3, PLSCR4, DDR2, SEC14L1, SDC2, TFAP2C, LEPROT, VLDLR, SIRPA, MS4A4A, HHEX, SCUBE2, LIPG, PTPRN2, RBPMS, ABAT, MMP1,
NT5E, SERPINF1, PIM1, AREG, RIGI, LXN, CLDN1, THBS1, SERPINB1, CRISP3, WNK1, MFSD1, KCNJ16, CFI, EHD3, LONP2, GPX2, HACD3, VCAN, MYO5C, PCMTD2, ABCA1, FN1, PTPRE, MYH11,
TM4SF1, WWTR1, MACF1, ENTPD4, FLII, LIMD1, FGG, TBX3, TPBG, OXTR, COL11A1, RFC5, NOTCH2NLA, IRF9, PCCB, RAP1GAP2, LAMC2, ADIPOQ, EML4, MFNG, CD320, SP110, FGD6, MYLK, GPRC5A,
TRIB3, STK10, ZBTB20, CLIC3, WASHC4, VCL, MYOF, CALCA, NPAS2, NLGN4X, IGSF3, SLC16A2, RUFY1, SCRG1, CSDE1, GIMAP4, ERC1, ADCY9, NR2F2, PCSK1N, PARVA, KIF13B, ATP10A, DEPP1, CUX1,
PDIA6, GSDME, EIF4G1, ENPP1, SLC75A1, FAM30A, WWC3, SRPX, PTHLH, RHBDF2, HLA-B, LAPTM5, BLNK, GATA3, TNFSF10, MYO1C, MAP4K3, PDZD2, SOX13, CD14, TNFRSF1A, C1QB, ELP1, AGTR1, PDE4B
